Pias1 Null mutation (IFN-gamma agent treatment, 2/4 hours) mouse GSE1552 sample 1379
Mus musculus, Enrichr library Gene Perturbations from GEO

Study: GSE1552
Set type: genes differentially expressed after knockdown, knockout, mutation or overexpression of the named gene
Resource: http://www.ncbi.nlm.nih.gov/geo/

Up-regulated or higher (450):
5031439G07Rik, 9530068E07Rik, Abhd16a, Acaa2, Actr2, Ahcyl1, AI413582, Aimp2, Akirin2, Akt1, Alas1, Alyref, Anapc11, Anapc5, Anp32b, Anxa2, Anxa4, Anxa5, Anxa6, Ap1s1, Ap3b1, Ap3s1, Apobec1, App, Arf1,
Arf4, Arglu1, Arhgap1, Arhgdia, Arl2bp, Arl6ip1, Arpc4, Atf4, Atox1, Atp1b3, Atp5c1-ps, Atp5f1a, Atp5f1c, Atp6ap2, Atp6v0b, Atp6v0c, Atp6v0d1, Atp6v1a, Atp6v1b2, Atp6v1d, Atp6v1g1, AW112010, Azin1, Bak1, Basp1,
BC004004, BC031181, Brk1, Brox, Bub3, C1qa, C1qb, C1qc, C78513, Capn1, Capza1, Capzb, Cbfb, Ccl12, Ccna2, Ccnb2, Cct4, Cd52, Cd53, Cd74, Cd99, Cdc42, Cdc42se1, Cdk1, Cdk4,
Cfp, Ch25h, Cks1b, Clic1, Clptm1, Cltc, Cmtm7, Colgalt1, Copa, Copb2, Coro1c, Cotl1, Cox18, Cox5b, Cpne3, Cpt1a, Cs, Csrp1, Ctnnb1, Ctsh, Ctsk, Ctss, Ctsz, Cxcl9, Cyba,
Cybb, Dazap2, Ddb1, Ddx39b, Dhrs7, Dpf2, Dscaml1, Dync1h1, Dynll1, Eif2s3x, Eif3c, Eif6, Elavl1, Elovl5, Emp1, Eng, Eno1b, Ergic3, Erh, Etf1, Fcgr2b, Fdps, Fen1, Fkbp1a, Fkbp1b,
Fkbp2, Flii, Fxyd5, G6pdx, Gabarap, Gas6, Gatm, Gba1, Gbp2b, Gbp7, Gga2, Ggh, Ggta1, Ghitm, Gm11353, Gm12693, Gm7367, Gnai2, Gnai3, Gnb1, Gnb2, Gng5, Gnpda1, Gpr137b-ps, Gpx3,
Grina, Grn, Gspt1, Gstm1, Gsto1, Gusb, H1f0, H2-K1, H2-K2, H2ac6, H2ax, H2az1, H3f3b, Hal, Hck, Hcls1, Hexa, Hgs, Hif1a, Hint1, Hmgn1, Hpcal1, Hprt1, Hsd17b11, Hsd17b12,
Hsp90b1, Hspa5, Hspa8, Hspa9, Id2, Ifi30, Ifi35, Inpp5b, Irf1, Bri3, Itm2c, Itpkb, Jpt1, Jtb, Mpp1, Klf6, Krtcap2, Lamp1, Lamp2, Lamtor3, Lamtor4, Laptm4b, Larp1, Ldha, Lgals3bp, Lilrb4a,
Lilrb4b, Litaf, Lmo2, Lmo4, Lrrc59, Lsm4, Lsp1, Lta4h, Ly6a, Ly86, Maea, Manf, Map1lc3b, Mapkapk2, MARC2, Marcksl1, Mcfd2, Mcm2, Mcm3, Mcm5, Mcoln2, Mfsd1, Micos10, Mmp14, Mmp8,
Mob1a, Morf4l1, Mrfap1, Mrpl18, Mrpl51, Mrpl52, Mt1, Mt2, Psap, Mtch2, Myh9, Myl12a, Myl12b, Myo1f, Nampt, Napa, Napsa, Ncf4, Ndufa9, Ndufb5, Ndufb7, Ndufb8, Ndufs2, Ndufv1, Necap1,
Nfe2l2, Nfkb1, Nhp2, Nomo1, Npy, Nras, Nucb1, Nucleolin, Nutf2, Ostf1, Oxct1, Pabpc1, Parl, Pcbp1, Pcbp2, Pdia6, Pira13, Plbd1, Plekhb2, Plin2, Plp2, Pltp, Plxnd1, Pnpla2, Ppia,
Ppp1r14b, Ppp1r18, Ppp2r1a, Ppp2r5a, Ppp2r5c, Ppp4c, Ppp6r3, Prdx4, Prkacb, Prkcb, Prkcd, Cap1, Psen2, Psma3, Psma5, Psma7, Psmb10, Psmb3, Psmb8, Psmb9, Psmd4, Psmd5, Psmd7, Ptma, Ptms,
Ptp4a1, Ptpn6, Pum2, Qdpr, Rab14, Rab5a, Rab5c, Rab7, Rab8a, Rab9, Rabac1, Rac1, Rad21, Rad51ap1, Ralb, Ralbp1, Ralgds, Ran, Rap1gds1, Rapsn, Rars1, Rasa4, Rbbp7, Rbm3, Rbm42,
Rela, Renbp, Retreg2, Rnaset2a, Rnf10, Rnf13, Rnf167, Rnf4, Rnh1, Rpl7, Rpl8, Rps19, Rps2, Rps6, Rragc, Rsu1, Saa3, Scamp3, Sdhc, Sdhd, Sec61b, Sem1, Sf3a2, Sf3a3, Sft2d1,
Sgpl1, Sgta, Sirt2, Skic8, Slc11a2, Slc20a1, Slc25a4, Slc31a1, Slc35b1, Slc66a3, Slfn2, Slfn4, Smdt1, Snrpb, Snrpd2, Snx2, Snx3, Spcs2, Spns1, Sptssa, Sqstm1, Srpra, Srsf2, Ssr3, Ssrp1,
Stat3, Stmn1, Stom, Stx12, Stx2, Stx4a, Stx7, Sumo3, Surf4, Susd6, Svil, Syk, Syngr1, Sypl1, Taf10, Taf9-ps, Tagln2, Tap1, Tapbp, Tcirg1, Tgfb1, Timm13, Tkt, Tmed10, Tmed3,
Tmem14c, Tmem160, Tmem176b, Tmem234, Tmem38b, Tmem68, Tmem9b, Tmpo, Tmx1, Tnf, Tnfaip2, Tom1, Lcp1, Tpi1, Tpm4, Tpp1, Tra2b, Tram1, Trim21, Trim25, Trim28, Trir, Trpv2, Tuba1c, Tubb5,
Txn1, U2af2, Uba2, Ubap2, Ubb, Ube2n, Unc50, Uqcrc1, Uvrag, Vamp8, Vav1, Vmp1, Vps26a, Vps29, Vps35, Wars1, Washc2, Wipf1, Wsb1, Xbp1, Ybx1, Ywhag, Ywhah, Znrd2

Down-regulated or lower (150):
- 2610524H06Rik (RIKEN cDNA 2610524H06 gene)
- Actb (actin, beta)
- Adam8 (a disintegrin and metallopeptidase domain 8)
- Adgre1 (adhesion G protein-coupled receptor E1)
- AF251705
- Akr1b8 (aldo-keto reductase family 1, member B8)
- Anxa1 (annexin A1)
- Apbb1ip (amyloid beta precursor protein binding family B member 1 interacting protein)
- Arpc3 (actin related protein 2/3 complex, subunit 3)
- Atf5 (activating transcription factor 5)
- Atp5f1e (ATP synthase F1 subunit epsilon)
- Atp6v1e1 (ATPase, H+ transporting, lysosomal V1 subunit E1)
- B2m (beta-2 microglobulin)
- Bud31 (BUD31 homolog)
- C3ar1 (complement component 3a receptor 1)
- Ccl2 (C-C motif chemokine ligand 2)
- Ccl4 (C-C motif chemokine ligand 4)
- Ccl8 (C-C motif chemokine ligand 8)
- Ccl9 (C-C motif chemokine ligand 9)
- Ccr1 (C-C motif chemokine receptor 1)
- Cd14 (CD14 antigen)
- Cd37 (CD37 antigen)
- Cd5l (CD5 antigen-like)
- Cd72 (CD72 antigen)
- Cdkn1a (cyclin dependent kinase inhibitor 1A)
- Ckb (creatine kinase, brain)
- Clec4d (C-type lectin domain family 4, member d)
- Cmpk2 (cytidine/uridine monophosphate kinase 2)
- Cox6a1 (cytochrome c oxidase subunit 6A1)
- Cox7a2l (cytochrome c oxidase subunit 7A2 like)
- Cox7c (cytochrome c oxidase subunit 7C)
- Crip1 (cysteine-rich protein 1)
- Cstb (cystatin B)
- Ctsb (cathepsin B)
- Ctsd (cathepsin D)
- Ctsl (cathepsin L)
- Cyb5a (cytochrome b5 type A (microsomal))
- Cyp4v3 (cytochrome P450, family 4, subfamily v, polypeptide 3)
- Degs1 (delta 4-desaturase, sphingolipid 1)
- Dusp1 (dual specificity phosphatase 1)
- Eef1a1 (eukaryotic translation elongation factor 1 alpha 1)
- Elob (elongin B)
- Ephx1 (epoxide hydrolase 1, microsomal)
- Esd (esterase D/formylglutathione hydrolase)
- Fcgr1 (Fc receptor, IgG, high affinity I)
- Folr2 (folate receptor beta)
- Fpr1 (formyl peptide receptor 1)
- Fth1 (ferritin heavy polypeptide 1)
- Ftl1-ps2 (ferritin light polypeptide, pseudogene 2)
- Gapdh (glyceraldehyde-3-phosphate dehydrogenase)
- Gbp2 (guanylate binding protein 2)
- Gclm (glutamate-cysteine ligase, modifier subunit)
- Gdpd3 (glycerophosphodiester phosphodiesterase domain containing 3)
- Glrx (glutaredoxin)
- Gm15772 (predicted gene 15772)
- Gm6570 (predicted gene 6570)
- H2-D1 (histocompatibility 2, D region locus 1)
- H2-Q7 (histocompatibility 2, Q region locus 7)
- H2af-ps2 (H2A histone family, pseudogene 2)
- H2bc4 (H2B clustered histone 4)
- Hk1 (hexokinase 1)
- Hmox1 (heme oxygenase 1)
- Ifit1 (interferon-induced protein with tetratricopeptide repeats 1)
- Ifit3 (interferon-induced protein with tetratricopeptide repeats 3)
- Ifitm6 (interferon induced transmembrane protein 6)
- Iigp1 (interferon inducible GTPase 1)
- Il1rn (interleukin 1 receptor antagonist)
- Irgm2 (immunity-related GTPase family M member 2)
- Itgam (integrin alpha M)
- Itm2b (integral membrane protein 2B)
- Jund (jun D proto-oncogene, AP-1 transcription factor subunit)
- Laptm4a (lysosomal-associated protein transmembrane 4A)
- Lgals1 (lectin, galactose binding, soluble 1)
- Lgals3 (lectin, galactose binding, soluble 3)
- Lgmn (legumain)
- Lipa (lipase A, lysosomal acid type)
- Lpl (lipoprotein lipase)
- Lrp1 (low density lipoprotein receptor-related protein 1)
- Lst1 (leukocyte specific transcript 1)
- Ly6e (lymphocyte antigen 6 family member E)
- Lyz2 (lysozyme 2)
- Marco (macrophage receptor with collagenous structure)
- Mfge8 (milk fat globule EGF and factor V/VIII domain containing)
- Mmp12 (matrix metallopeptidase 12)
- Msr1 (macrophage scavenger receptor 1)
- Mthfr (methylenetetrahydrofolate reductase)
- Myadm (myeloid-associated differentiation marker)
- Ndufa7 (NADH:ubiquinone oxidoreductase subunit A7)
- Nherf1 (NHERF family PDZ scaffold protein 1)
- Npc2 (NPC intracellular cholesterol transporter 2)
- Pdpn (podoplanin)
- Pla2g7 (phospholipase A2, group VII (platelet-activating factor acetylhydrolase, plasma))
- Plk2 (polo like kinase 2)
- Pnrc1 (proline-rich nuclear receptor coactivator 1)
- Pnrc2 (proline-rich nuclear receptor coactivator 2)
- Prdx1 (peroxiredoxin 1)
- Prr13 (proline rich 13)
- Psma6 (proteasome subunit alpha 6)
- Rin2 (Ras and Rab interactor 2)
- Zfp36 (zinc finger protein 36)
- Rpl10 (ribosomal protein L10)
- Rpl10a (ribosomal protein L10A)
- Rpl18 (ribosomal protein L18)
- Rpl19 (ribosomal protein L19)
- Rpl21 (ribosomal protein L21)
- Rpl22l1 (ribosomal protein L22 like 1)
- Rpl23a (ribosomal protein L23A)
- Rpl27a (ribosomal protein L27A)
- Rpl28 (ribosomal protein L28)
- Rpl34 (ribosomal protein L34)
- Rpl41 (ribosomal protein L41)
- Rpl5 (ribosomal protein L5)
- Rpl6 (ribosomal protein L6)
- Rplp1 (ribosomal protein lateral stalk subunit P1)
- Rps10 (ribosomal protein S10)
- Rps11 (ribosomal protein S11)
- Rps16-ps2 (ribosomal protein S16, pseudogene 2)
- Rps17 (ribosomal protein S17)
- Rps18-ps6 (ribosomal protein S18, pseudogene 6)
- Rps23 (ribosomal protein S23)
- Rps24 (ribosomal protein S24)
- Rps26 (ribosomal protein S26)
- Rps27a (ribosomal protein S27A)
- Rps27rt (ribosomal protein S27, retrogene)
- Rps28 (ribosomal protein S28)
- Rps3 (ribosomal protein S3)
- Rps3a1 (ribosomal protein S3A1)
- Rps5 (ribosomal protein S5)
- Rps7 (ribosomal protein S7)
- Rpsa-ps10 (ribosomal protein SA, pseudogene 10)
- Rsad2 (radical S-adenosyl methionine domain containing 2)
- S100a11 (S100 calcium binding protein A11)
- S100a6 (S100 calcium binding protein A6 (calcyclin))
- Serinc3 (serine incorporator 3)
- Serpina3g (serine (or cysteine) peptidase inhibitor, clade A, member 3G)
- Serpinb6a (serine (or cysteine) peptidase inhibitor, clade B, member 6a)
- Spp1 (secreted phosphoprotein 1)
- Slc11a1 (solute carrier family 11 (proton-coupled divalent metal ion transporters), member 1)
- Smpdl3a (sphingomyelin phosphodiesterase, acid-like 3A)
- Tmsb10 (thymosin beta 10)
- Tmsb4x (thymosin, beta 4, X chromosome)
- Tomm7 (translocase of outer mitochondrial membrane 7)
- Tpt1 (tumor protein, translationally-controlled 1)
- Tspo (translocator protein)
- Tuba1b (tubulin, alpha 1B)
- Tyrobp (TYRO protein tyrosine kinase binding protein)
- Ubc (ubiquitin C)
- Ubl5 (ubiquitin-like 5)
- Usp18 (ubiquitin specific peptidase 18)
- Zmat3 (zinc finger matrin type 3)
